# CRCGN011_HEPG2_24H:O21

Organism: Homo sapiens
Source: Harmonizome dataset Carcinogenome Chemical Perturbation Carcinogenicity Signatures
Set type: small molecule perturbation
Association: gene-small molecule perturbation associations by differential expression of gene following small molecule perturbation
Measurement: gene expression by L1000 assay

sulfafurazole 10.0 um perturbation at 24 h in HEPG2 (Carcinogenome)

Increased expression (29):
- CYCS (cytochrome c, somatic)
- STK10 (serine/threonine kinase 10)
- PPARG (peroxisome proliferator activated receptor gamma)
- NUDT9 (nudix hydrolase 9)
- INPP4B (inositol polyphosphate-4-phosphatase type II B)
- CBR3 (carbonyl reductase 3)
- GATA3 (GATA binding protein 3)
- TLR4 (toll like receptor 4)
- SLC25A14 (solute carrier family 25 member 14)
- GPER1 (G protein-coupled estrogen receptor 1)
- PRR15L (proline rich 15 like)
- SSBP2 (single stranded DNA binding protein 2)
- CEBPZ (CCAAT enhancer binding protein zeta)
- JADE2 (jade family PHD finger 2)
- DYRK3 (dual specificity tyrosine phosphorylation regulated kinase 3)
- MAPKAPK5 (MAPK activated protein kinase 5)
- DENR (density regulated re-initiation and release factor)
- OXSM (3-oxoacyl-ACP synthase, mitochondrial)
- ITGAL (integrin subunit alpha L)
- VPS28 (VPS28 subunit of ESCRT-I)
- BIRC2 (baculoviral IAP repeat containing 2)
- CCNE2 (cyclin E2)
- ST6GALNAC2 (ST6 N-acetylgalactosaminide alpha-2,6-sialyltransferase 2)
- SEMA3G (semaphorin 3G)
- SERF1A (small EDRK-rich factor 1A)
- SLC25A46 (solute carrier family 25 member 46)
- HACL2 (2-hydroxyacyl-CoA lyase 2)
- TWNK (twinkle mtDNA helicase)
- CCNF (cyclin F)

Decreased expression (38):
- CCNB2 (cyclin B2)
- ZNF586 (zinc finger protein 586)
- TUBB6 (tubulin beta 6 class V)
- CDC20 (cell division cycle 20)
- PPP2R3C (protein phosphatase 2 regulatory subunit B''gamma)
- GNAS (GNAS complex locus)
- ADI1 (acireductone dioxygenase 1)
- PTPN12 (protein tyrosine phosphatase non-receptor type 12)
- CHIC2 (cysteine rich hydrophobic domain 2)
- ZNF134 (zinc finger protein 134)
- SLC35F2 (solute carrier family 35 member F2)
- NRIP1 (nuclear receptor interacting protein 1)
- ZNF211 (zinc finger protein 211)
- PRPF4 (pre-mRNA splicing tri-snRNP complex factor PRPF4)
- SPIB (Spi-B transcription factor)
- ZNF419 (zinc finger protein 419)
- IPO13 (importin 13)
- PDZD2 (PDZ domain containing 2)
- ZNF551 (zinc finger protein 551)
- PRODH2 (proline dehydrogenase 2)
- TOM1L2 (target of myb1 like 2 membrane trafficking protein)
- PTPRK (protein tyrosine phosphatase receptor type K)
- FZD8 (frizzled class receptor 8)
- ZNF93 (zinc finger protein 93)
- IL36R (interleukin 36 receptor)
- ZKSCAN7 (zinc finger with KRAB and SCAN domains 7)
- PLEKHJ1 (pleckstrin homology domain containing J1)
- ZNF548 (zinc finger protein 548)
- EDN2 (endothelin 2)
- PCDHGA3 (protocadherin gamma subfamily A, 3)
- LSM5 (LSM5 homolog, U6 small nuclear RNA and mRNA degradation associated)
- ZNF532 (zinc finger protein 532)
- CD1C (CD1c molecule)
- ZNF304 (zinc finger protein 304)
- DNAJC15 (DnaJ heat shock protein family (Hsp40) member C15)
- ACAA1 (acetyl-CoA acyltransferase 1)
- ROGDI (rogdi atypical leucine zipper)
- SLC5A5 (solute carrier family 5 member 5)
